Gene set: cisplatin DB00515 human GSE47856 sample 3150
Species: Homo sapiens
Database: Enrichr library Drug Perturbations from GEO
Study: GSE47856
Set type: genes differentially expressed after treatment with a drug or compound
Resource: http://www.ncbi.nlm.nih.gov/geo/

Up-regulated or higher (430):
A2M, A2ML1, AAK1, ACAD11, ACTA2, ACTL7A, ADAMTS9, ADGRG6, ADGRL3, ADSS1, AEN, AFAP1L2, AHDC1, AHSA2P, ALDH1A1, ALDH8A1, ANKRD20A12P, ANO2, ANXA4, APLNR, APLP1, APOBEC3C, APOBEC3H, APOD, ARHGAP24,
ARHGAP42, ARHGEF6, ARID5B, ATOSA, ATP8B4, ATP9A, AXIN2, B2M, B3GAT3, BAX, BMP5, BTG2, BTK, BTN3A1, C1R, C1S, C2, C5, CA11, CABYR, CAMK2N1, CAPN11, CASP7, CASQ1, CCDC146,
CCND1, CD109, CD24, CD36, CD4, CD44, CD52, CD53, CDH9, CEL, CFAP95, CHN1, CHST15, CIMAP3, CLCA2, CLEC1A, CLEC3A, CLEC4D, CLEC4E, CLIP3, CLYBL, CNIH3, COBL, COL1A1, COL1A2,
COL4A1, COL4A5, COL6A3, CPE, CPM, CPXM1, CRABP1, CRABP2, CROT, CRYAB, CTSB, CTSK, CXCL16, CYFIP2, CYP1B1, CYP27A1, DACT1, DCLK2, DDB2, DENND2A, DGKH, DGKI, DKK4, DLK1, DNAI3,
DNAJC12, DPPA2, DPPA4, DPYD, DRAM1, DRAXIN, DSC3, DSE, DSP, DTNA, DTX3L, DYNLT2B, E2F7, EDA2R, EFNB2, EGF, EGR1, EGR2, EMP1, ENPP2, ENTPD1, EPAS1, EPHA4, ERAP2, ERC2-IT1,
ERMN, ETV4, ETV5, EVA1A, EXPH5, EYA4, F2RL2, FAM111A, FAR2, FAS, FAT4, FBN1, FDXR, FGF1, FGF5, FHDC1, FIP1L1, FMN1, FN1, FNDC4, FNDC7, FOLR1, FREM1, FREM2, FRK,
FRMPD2, FRZB, FST, GABRR1, GAD1, GALNT5, GBX2, GDF15, GFPT2, GIP, GLIPR2, GLRB, GLS2, GLT8D2, GMFG, GNG11, GNG4, GPC3, GPR137B, GPR141, GPR156, GRHL3, GSN, GXYLT2, H19,
HDAC5, HEPH, HHAT, HHIPL2, HIVEP2, HLA-DMA, HMCN1, HNMT, HOXA1, HOXB1, HOXB2, HPD, HS6ST2, HSD17B14, HSD17B6, HTR1D, IDO1, IFI16, IFI27L1, IFI27L2, IFI35, IFI6, IFIT2, IFITM1, IGFBPL1,
IL12RB2, IL18, IL1R1, IL6ST, ILDR2, INKA2, INPP1, INPP5D, INPPL1, IP6K3, IRAK3, ISLR, ISYNA1, ITGA7, ITGA8, KAT2B, KDELR3, KIAA1217, KITLG, KLF13, KLHL4, KLHL41, KYNU, LAMA1, LAMB2,
LAPTM5, LCP1, LEF1, LGALS3BP, LGI1, LIPH, LOC100129860, LOC388022, LPAR1, LRP1, LRRC17, LTBP1, LUM, LY6G5B, LYZ, MAOB, MAP4K4, MAPK10, MATN2, MBNL3, MCC, MCTP1, MFGE8, MIR128-2, MIR137HG,
MIR492, MMP14, MMP2, MMP8, MOV10, MOXD1, MR1, MRAP2, MSX1, MSX2, MTTP, MYBPC1, MYO3B, NAB2, NCALD, NCKAP5, NECAB1, NECAB2, NID2, NMI, NMU, NOTCH1, NPL, NRCAM, NRIP1,
NRP1, NRXN3, NXF3, OLFM3, OLIG3, OSMR, OVOS2P, PACRG, PACS1, PADI3, PAMR1, PAPLN, PARM1, PARP14, PARP9, PCDH10, PCDHB11, PCDHB14, PCDHB15, PCSK6, PDE7B, PDGFC, PDLIM3, PGA3, PHLDA3,
PLA2G7, PLAC1, PLAC8, PLEKHA2, PLEKHG1, PLEKHH1, PLK2, PLPPR5, PMEL, POLH, POSTN, POU5F1, POU5F1B, POU5F1P3, PPEF1, PPM1D, PRDM1, PRICKLE1, PRODH, PROS1, PRSS12, PSG8, PSMB8, PTCHD4, PTPN3,
PTX3, PXDC1, PYGO1, RBMS3, RDH10, RFTN2, RHOU, RIMS2, RIPOR2, RNF217, RNF43, RNU4-2, ROR2, RPS27L, RRAGD, RRM2B, S100B, SAMD9, SASH1, SAT1, SCARA3, SCARNA9, SCG3, SCN3A, SDC4,
SELENOP, SELL, SEMA3E, SERPINB3, SERTAD4, SESN1, SIM1, SKAP2, SLC15A2, SLC1A2, SLC24A5, SLC25A27, SLC35F1, SLC38A3, SLC44A4, SLCO1A2, SLFN11, SMARCA2, SNAI2, SNCAIP, SNORA21, SNORA24, SNORA49, SNORA68, SNORD116-12,
SNORD117, SNORD41, SNORD8, SPATA31F2P, SPHK1, SPMIP9, SSC4D, ST6GALNAC5, STRA6, SULT1C2, SVEP1, SYTL5, TAC3, TCEAL7, TCF7, TENT5B, TFPI, TGFB1, THY1, TIE1, TIMP2, TLR4, TM4SF1, TM7SF3, TNFAIP6,
TNFRSF10B, TNFRSF10D, TNFRSF19, TNN, TOB1, TP53I3, TP53INP1, TPD52L1, TRANK1, TRAPPC6A, TRIM22, TRIM45, TRPC4, TSPAN11, UCA1, USP44, VCAN, VNN2, VTCN1, WDTC1, WNT10B, WNT3, WNT8A, WWTR1, XCL2,
ZFP57, ZFPM2, ZMAT3, ZMAT4, ZNF705A

Down-regulated or lower (169):
AARS1, ACSL1, ADCY2, ADM, AJUBA, ALDH1L2, AMELX, ANGPT1, ANKEF1, ANKRD1, ANXA2P1, ANXA3, ASNS, ASS1, BCAT1, BLTP3A, C5orf52, CARS1, CASP1, CCDC181, CCN1, CDX4, CEBPB, CHAC1, CLDN1,
COQ3, CPS1-IT1, CRIPTO, CSN1S1, CTH, CUZD1, CYB5R2, CYP26A1, CYP2S1, DDIT3, DDIT4, DET1, DHRS2, DPAGT1, EIF4EBP1, EMC10, FAM99A, FGFBP3, FGFR4, FLJ45950, FZD5, GAGE2E, GALNT6, GARS1, GCLM,
GCNT4, GMCL2, GPT2, GPX8, H1-0, H1-3, H1-6, H2AC25, H2BC12, H2BC14, H3C12, HAND2-AS1, HERPUD1, HEXA-AS1, IFT88, IKZF5, INHBE, INSIG1, KCNA3, KCNJ1, KLF7, KLRG1, KRABD2, KRT76, KRTAP5-4,
LINC01356, LIPN, LOC100130924, LOC100506990, LOC286297, LOC642947, LOC727924, LONRF1, LPGAT1, MAP2, MARS1, MIR31, MS4A12, MT1DP, MT1F, MT1G, MT1JP, MT1L, MT1X, MT2A, MTHFD1L, MTHFD2, MYC, NCOR1P1, NLN,
NQO1, NT5E, NTS, OMA1, OR1B1, OR2T34, OR6B1, OR7G1, OTX2, PCK2, PHGDH, PIR, PMAIP1, PPP4R4, PRMT3, PRR34, PSAT1, PYCR1, RASGEF1A, RBMY2EP, RGS5, RPEL1, RUMY1, S100A2, SCD,
SCFD2, SFRP1, SFRP2, SHMT2, SLC38A1, SLC3A2, SLC6A9, SLC7A1, SLC7A11, SLC7A5, SNORD116-18, SNORD116-22, SNORD14E, SNORD1A, SNORD50B, SNORD74, SNORD75, SNRNP48, SOX21, SPP1, STAR, TAGLN, TARS1, TC2N, TES,
TEX35, TIMP4, TMEM268, TRDMT1, TSEN15, TUBE1, TXNIP, ULBP1, ULBP3, USP17L6P, VEGFA, VLDLR, WARS1, XPOT, YARS1, ZNF204P, ZNF33A, ZNF615, ZNF93
